Modulating Prevent Breast Metastasis GSE111157 2
Mus musculus, Enrichr library RNAseq Automatic GEO Signatures Mouse

Study: GSE111157
Set type: genes differentially expressed between conditions of a GEO RNA-seq study

Up-regulated or higher (250):
Ptprs, Itga2, Edem3, Crispld2, Plxnb2, Mgl2, Slc44a1, Anapc1, Nrg1, Gjc2, Atg2b, Smc1a, Piezo1, Abca1, Map1s, Heatr5a, Siae, Cc2d2a, Apcdd1, Peak1, Mideas, Map1b, Atf6, Edil3, Pcdhb9,
Kif1a, Pxdn, Nav1, Mtor, Prkacb, C1s1, Cspg4, Heph, Creb3l2, Sdc3, Col4a1, Crkl, Steap3, Ephb4, Cltc, Sel1l, Itga8, Maged2, Esyt1, Col6a5, Lama1, Fbxo11, Dusp7, Itih5, Lamc2,
Fndc1, Mrtfb, Nos2, Fkbp10, P3h4, Meak7, Shroom2, Bace1, Hspg2, Rflna, Ptpn9, Crtap, Acvr1, Vasn, Postn, Tlr12, Plbd2, Slc25a24, Efcab14, Angptl2, Igsf10, Tril, Fat1, Polr3b, Vcam1,
Lpp, Adgrl2, Vps18, Stab1, Mtmr9, Epha3, Sh3bp4, Znfx1, Emc10, Fmod, Unc5b, Atrn, Aebp1, Bace2, Gosr1, Flrt3, Lmtk2, Qsox2, Slc1a4, Zfp46, Angpt2, Tnks, Bahcc1, Sdc2, Nt5e,
Map3k4, Nid2, Sparcl1, Sntb2, Arhgap42, Ecm1, 2310022B05Rik, Xxylt1, Ptprk, Polr2a, Clasp2, Gm5884, Ext2, Tmem237, Glg1, C2, Gm6741, Dchs2, B4gat1, C1qtnf5, Crlf1, Nmnat2, Tgfb2, Hbegf, Col6a3,
Cul7, Ski, Hcfc1, Lmf2, Chst12, Wiz, Ptpn14, Cyp27a1, Gm7367, Sgsh, Col6a2, Dchs1, Jak1, Ptprj, Ctnna1, Dock7, Extl3, Aatk, Zfp362, Topors, Prpf8, Htra1, Adamts8, Neo1, Zfhx4,
Slit3, Spg11, Prss23, Erap1, Hunk, Fzd2, Pcdh19, Tmem43, Vps8, Mmp2, Pcdh18, Ltbp1, Parp4, Snrnp200, Lama4, Dync1h1, Enpp2, Ckap4, Aspn, Endod1, Mpdz, Dip2a, Fn1, Mast4, Vldlr,
Glb1l2, Dag1, Srpx2, Gm15725, Arhgap35, Ifnar2, Ntn1, Hectd1, Epg5, Nedd4, Atp7a, Itgav, Pik3r4, Patj, Smc3, Sec16a, Tjp2, Unc5c, Csf1r, P2rx7, Bcar1, Olfml3, Pja2, Cxadr, Icmt,
Adgra3, Ano6, Tmem63a, Serinc5, Sstr2, Fbxo10, C1ra, Znrf3, Nckap5l, Vwa5a, Pdia5, Svep1, Ap2b1, Armcx2, Slc6a8, Col14a1, Nid1, Arhgap21, Sertad2, Mcm3ap, Gm28635, Ifi203-ps, Atp6ap1, C4b, Pcdhb20,
Mbtps1, Abca2, Sh3tc2, Slc8a3, Tpra1, Dip2b, Adamts2, Pros1, Pcdhb3, Tcaf2, Trip11, Cobll1, Gbf1, Pacs1, Fmnl3, Zfyve1, Il2rg, Shb, Lclat1, Snx9, Heatr5b, Eif2ak3, Man2a1, Wfs1, Gna12

Down-regulated or lower (250):
4930453N24Rik, A330017A19Rik, Agpat2, Aim2, AK010878, Alox5ap, Alpk2, Amn1, Anapc11, Arl11, Arln, Asic3, Atp5f1e, Atp5mg, AU022252, Bckdhb, Bcl2a1a, Bmal2, C130050O18Rik, C5ar1, C5ar2, C920009B18Rik, Ccdc77, Ccl25, Ccz1,
Cd200r1, Cd274, Cd300a, Cd300c2, Cd84, Cdc26, Cep57l1, Cfap210, Cfap410, Cgref1, Chst10, Cidec, Clca3a1, Clec4n, Cmc2, Cnih2, Coa3, Coa4, Col26a1, Commd7, Cops9, Cox17, Cox19, Cox4i1, Cox6c,
Cox7a2l, Cpne9, Cript, Csf2rb, Ctsk, Ctss, Ahrr, Cyp2t4, Dclre1b, Dipk1b, Dnah14, Dpm3, Echs1, Eef1akmt3, Egr2, Emc6, Fabp5, Fcer1g, Fcgr3, Fdps, Fundc2, Fuom, Gal3st2c, Glrx2, Gm10447,
Gm13285, Gm14391, Gm14654, Gm15950, Gm16061, Gm16409, Gm17334, Gm18422, GM20678, Gm21769, Gm21988, Gm2420, Gm2531, Gm29666, Gm6034, Gm6166, Gm6211, Gm7985, Gm9521, Gmfg, Gnat1, Gpx1, Gstz1, H2aj, Hcar2,
Hscb, Ifitm5, Ift20, Ift25, Igf2bp3, Il1rn, Bri3, Klhdc7a, Llph, Lpl, Macir, Mcee, Mcmdc2, Med31, Mettl6, Mgst1, Micos10, Mien1, Mmachc, Mpc2, Mrpl33, Mrpl48, Mrpl53, Mrps17, Msantd1,
Msh4, Msrb1, mt-Nd6, Mthfs, Mthfsd, Mtres1, Mvd, Myl6b, Nabp1, Ncf2, Ndufa1, Ndufa2, Ndufa8, Ndufab1, Ndufb10, Ndufb11, Ndufb2, Ndufb4c, Ndufb7, Ndufb9, Ndufc2, Neil3, Nfil3, Npl, Ostf1,
Oxnad1, Pbld2, Pcbd2, Pde6b, Pex39, Phykpl, Pih1d2, Pirb, Pkib, Pld5, Polb, Polr2l, Prdx5, Prkar2b, Prkn, Prune2, Psg16, Ptpn18, Rab9, Rac3, Ramp1, Rbm4, Rbm4b, Rbx1, Rep15,
Rmnd1, Rnf5, Sag, Romo1, RP24-77E13.10, Rpl17-ps9, Rpl22l1, Rpl37a, Rps21, Rps9, Rpsa-ps9, Rslcan18, S100a1, S100a3, Saa3, Sat1, Saysd1, Selenow, Aig1, Sfi1, Sirt3, Siva1, Slc15a3, Slc35e2, Slc35g1,
Snx22, Spaca6, Spi1, Svopl, Swi5, Syn1, Synb, Taf10, Tango2, Tasp1, Tbp, Teddm1b, Tefm, Terb1, Tfec, Thap6, Thumpd3, Timm10b, Timm17b, Tm2d1, Tmc5, Tmem154, Tmem219, Tmem234, Tmem253,
Tmem256, Tmem273, Tmem91, Tomm7, Trappc2l, Trim12a, Trim17, Trp53rkb, Ttc1, Ttll3, Ttyh1, Tyr, Tyrobp, Vezt, Vti1b, Wdr38, Wfdc21, Zbtb26, Zbtb8os, Zfp456, Zfp473, Zfp672, Zfp773, Zfp873, Zfp940
